Organism: Homo sapiens
Source: Harmonizome dataset Tahoe Therapeutics Tahoe 100M Perturbation Atlas
Set type: drug perturbation
Association: gene-drug perturbation associations by differential expression of gene following drug perturbation
Measurement: gene expression by RNA-seq

Increased expression (100):
HSP90AA1, CD55, ATP2B1, PDLIM5, MYOF, HSPD1, PSD3, KYNU, SH3KBP1, COL8A1, PM20D1, ESYT2, CD109, COL5A2, GBE1, ZEB2, P3H2, BASP1, LSAMP, TNFAIP3, LDHA, PCBP2, DNER, RPL23, RPL12,
HERC4, POTEF, MAP7, EZR, PDE4D, PDE3A, RASSF8, SMOC1, NPM1, HSP90AB1, CHL1, TMTC2, TGFBR1, ENO1, SMAD2, IRS2, RPS6, PRKAA2, DPP10, RPS4X, RACK1, ANTXR1, EXT1, EEF2, PLEKHA5,
CREB3L2, PRKN, CTIF, CACNA2D3, SERBP1, AGTPBP1, PTEN, XYLT1, FNDC3A, MARCHF1, RPLP0, CD44, NRXN3, PTPRM, CHD1, KRT19, RASAL2, RAPH1, RPL18, CDH13, SLC44A1, IMMP2L, RPS12, SOX9, SOX4,
DST, RPS3, LRRFIP1, RPS19, MSN, RPS17, TRIO, AKAP13, ABL2, LOC102724023, CREB5, PTGES3, MAP1B, EIF3A, CDC42BPA, SON, RPS27, HIVEP2, XRCC5, RPL9, LINGO2, ASTN2, DGKD, OXSR1, PA2G4

Decreased expression (100):
- HSPA5 (heat shock protein family A (Hsp70) member 5)
- GAPDH (glyceraldehyde-3-phosphate dehydrogenase)
- HSP90B1 (heat shock protein 90 beta family member 1)
- PTMA (prothymosin alpha)
- TPT1 (tumor protein, translationally-controlled 1)
- TM4SF1 (transmembrane 4 L six family member 1)
- TMSB10 (thymosin beta 10)
- MCL1 (MCL1 apoptosis regulator, BCL2 family member)
- TFPI2 (tissue factor pathway inhibitor 2)
- NALF1 (NALCN channel auxiliary factor 1)
- VCL (vinculin)
- GDA (guanine deaminase)
- MDM2 (MDM2 proto-oncogene)
- OGA (O-GlcNAcase)
- ACTG1 (actin gamma 1)
- HLA-B (major histocompatibility complex, class I, B)
- EFNA5 (ephrin A5)
- CANX (calnexin)
- PCBP3 (poly(rC) binding protein 3)
- RPL35A (ribosomal protein L35a)
- SPOCK1 (SPARC (osteonectin), cwcv and kazal like domains proteoglycan 1)
- ASPH (aspartate beta-hydroxylase)
- RBM39 (RNA binding motif protein 39)
- RTN1 (reticulon 1)
- STC1 (stanniocalcin 1)
- RPS24 (ribosomal protein S24)
- POLR2A (RNA polymerase II subunit A)
- GNAS (GNAS complex locus)
- SEMA3A (semaphorin 3A)
- KDM3A (lysine demethylase 3A)
- NRCAM (neuronal cell adhesion molecule)
- SPAG9 (sperm associated antigen 9)
- PGK1 (phosphoglycerate kinase 1)
- SRPK2 (SRSF protein kinase 2)
- CXCL8 (C-X-C motif chemokine ligand 8)
- RTN4 (reticulon 4)
- NPAS2 (neuronal PAS domain protein 2)
- PDIA3 (protein disulfide isomerase family A member 3)
- SCD (stearoyl-CoA desaturase)
- CTSL (cathepsin L)
- MAP4K4 (mitogen-activated protein kinase kinase kinase kinase 4)
- ERO1A (endoplasmic reticulum oxidoreductase 1 alpha)
- SLC39A8 (solute carrier family 39 member 8)
- RPL13A (ribosomal protein L13a)
- RPL38 (ribosomal protein L38)
- RAB1A (RAB1A, member RAS oncogene family)
- AP1S3 (adaptor related protein complex 1 subunit sigma 3)
- WSB1 (WD repeat and SOCS box containing 1)
- ANKHD1 (ankyrin repeat and KH domain containing 1)
- SMYD3 (SET and MYND domain containing 3)
- RPS29 (ribosomal protein S29)
- SLC25A37 (solute carrier family 25 member 37)
- STARD4 (StAR related lipid transfer domain containing 4)
- PNISR (PNN interacting serine and arginine rich protein)
- AGAP1 (ArfGAP with GTPase domain, ankyrin repeat and PH domain 1)
- MT2A (metallothionein 2A)
- RBMS3 (RNA binding motif single stranded interacting protein 3)
- SOD2 (superoxide dismutase 2)
- BCAS3 (BCAS3 microtubule associated cell migration factor)
- CYP1B1 (cytochrome P450 family 1 subfamily B member 1)
- ISG15 (ISG15 ubiquitin like modifier)
- SRGN (serglycin)
- NT5C2 (5'-nucleotidase, cytosolic II)
- KMT2C (lysine methyltransferase 2C)
- ITGB1 (integrin subunit beta 1)
- FBXO11 (F-box protein 11)
- MARCHF6 (membrane associated ring-CH-type finger 6)
- SLC7A11 (solute carrier family 7 member 11)
- ARID4B (AT-rich interaction domain 4B)
- TPR (translocated promoter region, nuclear basket protein)
- TRA2A (transformer 2 alpha homolog)
- WDR45B (WD repeat domain 45B)
- SHANK2 (SH3 and multiple ankyrin repeat domains 2)
- USP3 (ubiquitin specific peptidase 3)
- RPL36A (ribosomal protein L36a)
- SPRED2 (sprouty related EVH1 domain containing 2)
- ANKRD11 (ankyrin repeat domain 11)
- NDRG1 (N-myc downstream regulated 1)
- BIRC6 (baculoviral IAP repeat containing 6)
- PUM2 (pumilio RNA binding family member 2)
- KHDRBS1 (KH RNA binding domain containing, signal transduction associated 1)
- LIMCH1 (LIM and calponin homology domains 1)
- RPS13 (ribosomal protein S13)
- FTL (ferritin light chain)
- DOCK5 (dedicator of cytokinesis 5)
- SAR1A (secretion associated Ras related GTPase 1A)
- CALR (calreticulin)
- ASH1L (ASH1 like histone lysine methyltransferase)
- IER3 (immediate early response 3)
- TAF15 (TATA-box binding protein associated factor 15)
- CUL4B (cullin 4B)
- RICTOR (RPTOR independent companion of MTOR complex 2)
- ELL2 (elongation factor for RNA polymerase II 2)
- RERE (arginine-glutamic acid dipeptide repeats)
- MKLN1 (muskelin 1)
- CFLAR (CASP8 and FADD like apoptosis regulator)
- RPLP1 (ribosomal protein lateral stalk subunit P1)
- RPL34 (ribosomal protein L34)
- FUS (FUS DNA/RNA binding protein)
- PJA2 (praja ring finger ubiquitin ligase 2)

Set: Bentamapimod_NCI-H460
Bentamapimod perturbation in NCI-H460 cell line (Tahoe Therapeutics)
